# Nalm Nalm6 Bko Hets GSE148137 2

Organism: Homo sapiens
Source: Enrichr library RNAseq Automatic GEO Signatures Human
Set type: genes differentially expressed between conditions of a GEO RNA-seq study

Up-regulated or higher (250):
AACS, ABCA12, ABR, ACSS2, ACY1, ADAMTS10, ADAMTS9, ADGRB2, ADSS2, ALOX5, AP000769.1, APBA1, APELA, APOBEC3B, ARHGAP24, ARMCX4, ARPP21, ARRDC3, ARSD, ASF1B, ATOSA, ATP2A3, B4GALT1, BCL2, BRME1,
BTG1, CACNA2D3, CAMSAP2, CAP2, CBFA2T3, CCDC50, CCNE1, CCNE2, CD109, CD180, CD300LF, CD72, CD96, CDKN1A, CHST2, CLEC12A, CLEC12B, CLEC14A, CNR1, CORO1B, CPM, CPNE2, CRMP1, CROT, CSMD1,
CTHRC1, CXXC5, DDAH2, DDB2, DDIT4L, DESI2, DGKD, DNMBP, DONSON, DUSP4, DUSP6, EBF3, ECM1, EFNB2, ELF4, ETV5, EVI2A, FAM111B, FAM13A, FAM43A, FCGR2A, FNBP1, FRMD4B, FSBP, GBA1LP,
GBP4, GCSAM, GFOD1, GFRA1, GLG1, GPAA1, GPR155, GPR176, GPR18, GRID1, GTF2IRD2B, HBEGF, HERC3, HLA-E, IGLV6-57, IKZF2, IL2RG, INKA2, IRS2, ITGA6, ITGB1, ITM2C, IZUMO1, JAK3, JCHAIN,
KRT80, LAMB4, LASP1, LGALS9, LHFPL2, LILRB1, LIMCH1, LNX1, LPXN, LRBA, LRG1, LRRC8C, LTBP4, LYZ, MAP4K1, MARK2P11, MGAT5B, MICAL1, MLLT11, MPPED2, MR1, MRC2, MXD4, MXRA7, MYO15B,
MYO18B, MYO1D, NAALADL2, NAGK, NHSL1, NLRC3, NMRAL1, NPY, NRCAM, NTNG2, OBSCN, OR13A1, ORAI3, OSCAR, PAQR8, PARP15, PARVG, PBX3, PBXIP1, PCLAF, PDCD4, PDE4D, PDGFRA, PHLDA1, PIK3R5,
PLCB1, PLSCR1, POU2AF1, POU2F2, PPP1R16B, PTEN, PTPN18, PTPN7, PTPRM, PTPRS, RAB13, RAB30, RAG2, RALBP1, RASD1, RASEF, RASGRP1, RBP1, RCSD1, RDH14, RGMB, RHOBTB1, RHOC, RIBC2, ROR2,
RP11-514P8.6, RP11-744O11.2, RRM2, S1PR1, SDK2, SEPTIN3, SERPINB9, SESN3, SFR1, SFXN3, SH3PXD2A, SIRPB2, SLC25A14, SLC25A29, SLFN13, SMIM14, SORBS3, SORL1, SPARC, SPINK4, SPP1, SPTLC3, ST6GAL1, STAC3, STAP1,
STAT5A, SUSD1, SYT11, TBC1D8, TCF19, TLE4, TMCC3, TMSB4Y, TOP6BL, TOX, TP53I11, TP53INP1, TP53INP2, TRIM37, TRIP4, TTN, TWSG1, TXNIP, UCP2, ULK2, WDR72, YOD1, YPEL5, ZBTB18, ZBTB6,
ZCCHC7, ZIK1, ZMAT3, ZNF100, ZNF227, ZNF26, ZNF264, ZNF266, ZNF274, ZNF331, ZNF354A, ZNF439, ZNF518B, ZNF585B, ZNF626, ZNF675, ZNF681, ZNF682, ZNF726, ZNF8, ZNF816, ZNF845, ZNF85, ZNF93, ZXDC

Down-regulated or lower (250):
ABCG1, ABLIM1, ADARB1, AEN, AGBL5, AHCYL2, AHSA1, AK4, ANAPC15, ANKRD30B, ANKRD33B, AP3S2, APLN, ASB7, ASS1, AURKA, BCAT1, BCS1L, BLM, BNIP3, BTBD1, BUB1, C15orf40, CCNB1, CCT4,
CCT5, CCT6A, CDK20, CENPV, CHORDC1, CHST15, CHSY1, CIB1, CLEC11A, CLEC2D, CLPTM1L, CMTM7, COL8A2, COMMD10, CREB5, CSPG4P10, DARS1, DDX10, DENND3, DENND6B, DEPDC1, DGKA, DIPK1B, DKC1, DLGAP5,
DNTT, EFL1, EIF2D, EIF4A2, ELFN2, ELK3, ENG, ENO2, ENTPD1, ERAP1, ERG, ETS2, FAM53B, FANCI, FASTKD4, FKBP11, FMNL3, GATM, GNG7, GNPDA1, GOLGA2P10, GOLGA2P7, GOLGA6L9, GOLGA7B, GPD1L,
GPR63, GSTK1, GSTM1, HK2, HNRNPA2B1, HNRNPH3, HSP90AA1, HSPA1B, HSPA5, HSPA8, HSPA9, HSPD1, HSPH1, HYOU1, ICOSLG, ID4, IGF1R, IKZF3, IPO4, IPO7, IQGAP1, IRAK1, ITGA5, KHDC4, KIAA0040,
KLF13, KPNA2, LAIR1, LAMA5, LCN10, LDHA, LENG8, LEPROTL1, LINS1, LRP5, LRRC28, LRRC59, LTV1, LYSMD4, MAN2A2, MAT2A, ME3, MEF2A, MESD, MID1, MLKL, MMADHC, MRPL46, MRPS11, MRTO4,
MT1G, MT1H, MT1X, MT2A, MTHFD1L, MTREX, N4BP3, NDC1, NDRG3, NDUFAF7, NEXN, NGRN, NIBAN3, NKD2, NSMF, NSUN5P1, NUCLEOLIN, NUDT11, NUS1, ODF2L, OGFRL1, ORC2, P4HA1, P4HA2, PADI4,
PAICS, PALD1, PALM2AKAP2, PCDH18, PDE8A, PDXDC1, PHACTR3, PIF1, PILRB, PLK1, PM20D2, PNISR, PNN, PNPT1, POC1A, POFUT4, POGLUT1, POLG, PPM1E, PRC1, PRKCZ, PSRC1, PUS1, PWP2, RAB20,
RABGAP1L, RABGGTB, RABL3, RBM19, RBM26, RBM8A, RBMS1, RCCD1, RECQL, RGS16, RIOX2, RP11-437B10.1, RPE, RPS17, RSAD1, RTL6, RUMY1, RUMY2, RUMY3, S100A16, SARDH, SCO1, SEC11A, SEC31B, SELENOS,
SEPTIN11, SEPTIN6, SERBP1, SGO2, SIKE1, SLC30A1, SLC39A14, SNRPA1, SNX1, SNX22, SOX7, SRSF1, SRSF5, STARD5, STIP1, TAF1D, TAMM41, TARS3, TICRR, TIMM13, TJP1, TM2D3, TMEM132A, TMEM168, TOP2A,
TPCN1, TRPM2, TUB, TWNK, UBA2, UBASH3B, UBFD1, UBQLN1, UNC45A, UTP14A, VEGFA, VPREB3, WDR4, WDR43, WDR73, WDR77, XAF1, ZFC3H1, ZMYM2, ZNF202, ZNF22, ZNF512B, ZNF592, ZNF692, ZRANB2

Study: GSE148137
